Organism: Homo sapiens
Source: CM4AI KOLF21J CRISPRi Gene Perturbation Atlas, Harmonizome

Up-regulated genes (270):
SLC6A1, TTLL10, LRRC43, CPB2, FXYD3, GBA3, AURKAIP1, PNLDC1, PDK3, TBC1D28, ARHGAP35, HS3ST3A1, TNFSF8, ANKRD53, RGS4, S100A2, DNA2, OPLAH, RHOXF2, CFAP99, TEX52, ST6GALNAC1, SPRR1B, ALOXE3, ADRA1B,
TMEM176B, HAS3, GAS2L1, CADPS2, MUSK, NBPF8, H2BK1, RAB5B, PRKG1, SLC2A2, GJA10, OR2A5, UBE2L5, MGARP, MS4A6E, PKD2, CLEC14A, CXCR6, C17orf113, OPCML, SFXN2, EGR2, CD48, SLX1A, NF1,
ADAM20, GDF9, PPP6R3, PLA2G12B, TCAP, C9, H2BC5, DRD2, TERB1, R3HDML, SLC51B, RELN, ACSM4, OR56A3, BIRC3, GIP, TMIGD2, HLA-DPA1, MSMP, AHNAK, AICDA, GREM1, FGF7, MAB21L1, GVQW3,
SLC25A45, PLEK2, BATF3, PLXDC2, LPA, ZSCAN5B, CRYGA, ARHGEF38, HORMAD1, HBG2, LILRA2, CATIP, CAMK2A, RRAD, UGT2A1, WNK3, OLFM4, C2CD4A, CASS4, ISL1, YIF1B, CNTNAP3B, CLNK, CSNK2A3, RAD51AP2,
PRSS53, TCIRG1, GABRD, PAGE4, ANKRD30B, RASD1, OR52E5, KLHL35, ZNF106, RNASE9, EDEM3, DUSP18, TMPRSS11D, CCL25, FAIM2, OLIG2, P2RX2, PCDHGA11, GALR3, TRIM50, ANKRD30A, CCDC146, CA9, CD274, NR1H4,
DES, NPM2, PCDHGA3, OVGP1, SHISA7, GREP1, FAM168A, PTGIR, CRYBB2, TMPRSS11A, CFAP299, AMPD1, BTG4, MYH1, PALMD, ADAM18, ZNF347, TRPV6, DIAPH2, MYO7B, TRIM31, RAB17, NEK1, ISG15, SLC45A2,
HOMER2, TMEM132E, CEP164, CETP, BCL11B, ANKRD55, PTP4A1, RAD21L1, MAVS, MUC1, LARGE2, ZC3H11D, EVPLL, CGN, RERGL, GSX2, HNMT, KIF5B, CPED1, TBX15, PROC, PTTG2, GPR21, GC, MAN2A1,
TEX12, LAPTM5, SCGN, CABS1, PODN, SLC7A14, TCF3, FBXO24, ABCC3, COQ8A, GLT6D1, CLEC19A, HSPB1, CAPN9, ACOX2, NRN1, MRC1, RAG1, ASIC3, AK3, SLC4A1, OR6C6, CD1C, STPG1, PRKCSH,
ANKRD33, PSG4, ZNF709, TMC3, CAMKMT, GPR26, RNASE1, DYDC1, TM6SF1, TEX29, OOSP1, ERC1, SULT6B1, SPX, LYZL6, TSPAN16, TSPAN32, SPTLC1, ZCCHC18, PITX1, HSD11B1L, MS4A12, GOLGA8R, EPO, PDLIM7,
CPT1A, DRC1, AMER2, PF4V1, RAD51B, C5AR2, SPDEF, EFCC1, TNFSF4, LMNB1, SKOR1, OR14A16, MYL12A, CMTM5, FSD2, CXCL14, BANF2, ERVK3-1, NUGGC, ZFYVE27, COMT, CSNK1A1L, PCDHAC2, PBOV1, BTN3A2,
HHEX, TNFSF15, F13B, WRN, NUTM2G, BHMT, CREB3L3, COL6A5, ALX4, SQOR, LRP2, PTPN22, LY6G5C, LECT2, GJB6, PLEKHG7, SLC6A4, FCER1G, COX7A1, MPP4

Silenced gene: ZNF616
